Snca KO mouse GSE19534 sample 557
Mus musculus, Enrichr library Gene Perturbations from GEO

Study: GSE19534
Set type: genes differentially expressed after knockdown, knockout, mutation or overexpression of the named gene
Resource: http://www.ncbi.nlm.nih.gov/geo/

Up-regulated or higher (339):
5330428N10Rik, Klk8, A630081D01Rik, Ints6l, Slc16a6, 5830427D02RIK, A330076H08Rik, Opalin, Hook1, Robo2, Fam163a, LOC100505087, Cyth4, Rtn4, D930050J11, Zfp626, 5330406M23Rik, A730073F16RIK, 9130002K18Rik, Agpat1, Csnk2a1, Jmjd1c, D430030G11Rik, Prcc, LOC100047957,
Rbm39, Tmem278, Trim41, Atp8b1, 5330431K02Rik, 9630021D06RIK, 1500032P08Rik, Zbed6, A930033C23Rik, Mageb16, Zfp458, A130012E19Rik, 3830408D07Rik, Snhg3, Amotl2, GM19512, 6430537I21Rik, Spr, Gm13238, 4930406D14Rik, Anxa4, C77673, 8030445P17Rik, Cripto, B830012L14Rik,
9630010G10Rik, Fos, LOC548102, AU018740, Mecr, 1700029F12Rik, Bach2, Junb, Lpar1, Dnajb14, D10Ertd638e, Gm19313, 2310008B10Rik, 1700072H12Rik, Stk25, LOC100503214, Foxp1, 5830443J22Rik, Prpf38b, Slc12a2, C81608, Clpx, Rgs9, 1110006E14RIK, 6330417A16Rik,
8030448K23Rik, Luc7l3, Taf15, D930017J03Rik, Sdr39u1, 6430501K19Rik, 3100002H09Rik, Crim1, Dlx6os2, Crtam, 2610306M01Rik, Ark2n, Snca, D330040H18Rik, 9130022E09, Gpr37, AI195470, C130057M05Rik, Sox8, A130004G11Rik, Clk4, Cox7c, Mir138-2, D5Ertd579e, Mid1,
E330037M01Rik, Xlr3b, 5830407P18Rik, 6330510M09Rik, LOC102639841, Mix23, C030005K15Rik, LOC100503146, 2610319H10Rik, 6330418B08Rik, 9530059O14Rik, E430010N07Rik, 4633401B06Rik, Nkx2-2, Nr4a1, Samd12, GM19576, Zfp879, 4833428M15Rik, Sptbn1, Snord89, 2900092D14Rik, C80258, BC046401, 2610202C22Rik,
Abhd18, B930025B16Rik, Dusp1, Ddx4, BB045044, Dhdh, Hbb-b1, Schip1, Pisd-ps3, C430003N24Rik, Snhg11, 9230108I15Rik, Dep1, Naa40, Pipox, Prr18, Dusp18, Chrm4, Sesn3, Ryr1, A630057N01Rik, Crabp1, LOC624295, S1pr5, Reln,
Birc2, Vsig10, 5730458M16Rik, A130001G05Rik, 6030451C04Rik, Mog, Cdk17, Klk6, Aoc1l2, Ppfibp2, Mctp1, Erbin, Hypk, Tnfrsf12a, Dph1, Snrnp70, Rgs5, E030016H06Rik, Slc75a1, D17Ertd165e, 1700110I01Rik, A430108E01RIK, Gjb1, D11Ertd717e, 2810455B08Rik,
GM19773, AA415038, Cntn5, 9530057J20Rik, A830091E24, Arpc2, 2900092N22Rik, C030007I01Rik, Sgk2, C130090I23Rik, A530079E22Rik, Speer8-ps1, Cldn23, Ninl, Meg3, GM20021, Gm15527, 2900097C17RIK, Ggcx, Ovgp1, B230214O09Rik, A230058F20Rik, D1Ertd564e, Neat1, Egr2,
C030004M13Rik, Npas4, 6330415B21Rik, Sdc4, Rel, A430081F14RIK, 6720462K09Rik, C85445, Tenm2, C78692, Rpia, Gpat2, 5330423I11Rik, Retsat, E330018D03RIK, 2310039F13Rik, Ftx, Chka, BC051142, Ninj2, B230354O11Rik, 1700047M11Rik, AL023051, BC028789, AA407881,
5930405F01Rik, 6530403G13Rik, Npas2, D2Ertd640e, GM19858, Zswim6, A930004J17Rik, Arc, Sec14l5, A930035E12RIK, D2Ertd93e, Dnah11, A230103L15Rik, C80256, 7030407O06Rik, A230061C15Rik, Gpr158, 9930031P18Rik, Gm15535, LOC552906, Catspere2, AI131651, Spag9, 130004C03, Mag,
4933411D12Rik, AU023762, SIGLEC5, Gm6860, 2610028L16Rik, 9330177L23RIK, Ugt8a, B430203I24Rik, Gprin3, Serpinb1b, D530037H12Rik, LOC552904, Otub1, 6720477C19Rik, Snord47, BB166591, Myef2, 5730433K22Rik, BB211804, AA409587, Wnk1, AI481207, Fnbp4, Gadd45g, C230011H18Rik,
3110080E11Rik, Gabrg2, Ptk7, Zer1, Map1b, 9030425P06Rik, AA409368, AU019559, Iqcf4, AI314760, AU021025, E330022O07, 2310035P21Rik, Fus, 9030419F21Rik, Pllp, C130015C19, Arrdc2, Xlr4c, Micall1, Dgki, Pde8a, Slc6a1, Hmgb1l, 5930436O19Rik,
Ldoc1, Grm3, 4632427E13Rik, Malat1, Gm19710, D2Ertd612e, Hba-a2, Srrm2, Dlgap2, Corin, 5830469G19Rik, Gm2590, Dnah6, Ccno, AW555355, Rian, LOC100505026, 5230400M03Rik, C230066G23Rik, Kcnj2, 1700121N20Rik, GM19729, 1700019M22Rik, Enpp6, Zfp941,
D11Ertd80e, D530017H19Rik, G530011O06Rik, Zbed5-ps, Zfp101, Plekhh1, D10Ertd709e, Rbm25, Ust, Rorb, 2610027H17Rik, A830010M09Rik, 6720407P12Rik, 9130413E14Rik

Down-regulated or lower (261):
0710001D07Rik, 1110032F04Rik, 2900052N01Rik, 3110039M20Rik, 4930429F24Rik, 4930505N22Rik, 9130024F11Rik, 9330109K16Rik, 9630005C17Rik, A330001L22Rik, Abca7, Ackr4, Actn1, Adam6b, Adgra1, Agtr1a, AI844685, Ak5, Ak8, Angpt1, Aqp1, Arhgap36, Astn2, AU014876, AU015536,
B230209E15Rik, Baiap3, Bambi, BB086117, Bbs12, BC068157, Bdnf, Bhlhe22, Blnk, C1ql3, C77649, C77798, Ca10, Cadps2, Calcr, Calml4, Camk1g, Cartpt, Cbln1, Cbln2, Cbln4, Ccdc136, Cckbr, Ccn2, Cdh15,
Celsr1, Cfap90, Cldnd2, Clic6, Cma1, Cmbl, Cnih3, Cntn3, Cntnap4, Col8a2, Colec12, Copz2, Cplx3, Cpne2, Crabp2, Crh, Crhbp, Csgalnact1, Cxcl13, Cyp26b1, Cyp4f15, D630033A02Rik, Dct, Degs2, Dguok,
Dlk1, Doc2a, Drc1, Dydc2, Dynlrb2, Ecrg4, Ecscr, Efna4, Efr3a, Ehd4, Elavl4, En2, Eno1, Epop, Epyc, Eva1a, F5, Fbxo17, Fcna, Fgf21, Fhod3, Folr1, Foxd2, Frzb, Fthl17a,
Fxyd6, Fxyd7, Gabra5, Gabra6, Galnt9, Gbgt1, Glo1, Gm12264, GM19550, Gm6756, Gm7536, Gng2, Gng4, Gpr101, Gpr173, Gpx8, Grin3a, H2-Q6, H2-Q7, H2-T23, Haus3, Hes3, Hs3st2, Hspa1a, Hspb3,
Ifi27l2a, Ifi35, Ifi44, Ifih1, Ifit1bl1, Igf2, Igfbp2, Il12rb2, Inmt, Ipcef1, Irag2, Irgm2, Irx1, Irx3, Islr, Itga7, Kcnc2, Kcne2, Kcng4, Kcnj13, Kcnj3, Kl, Klra3, Krt25, Krt71,
Krtap6-3, LHFP, LOC664787, Lrfn2, Lrrc36, Ltbp2, Map3k6, Matn2, Medag, Mfsd2a, Mkx, Mrap2, Myo1h, Necab3, Neurod1, Neurod6, Nnat, Nostrin, Nptx1, Nr4a2, Nrn1, Ntrk1, Nts, Nwd2, Oaf,
Ogn, Olfm1, Olfm2, Osmr, Otof, Otx2, Pde1a, Pde5a, Plin4, Plpp4, Ccn3, Ppm1e, Ppp1r3g, Prr16, Prr32, Prss12, Prss23, Ptpn22, Ptpn3, Rag2, Ramp3, Rasal1, Rasl10a, Rbks, Rbm11,
Rbp1, Rgs19, Rhpn2, Cck, Rnf183, Rprm, Rsph14, Rspo2, Rtn4rl2, Sash3, Satb2, Scube2, Serinc2, Sh2d6, Slc13a4, Slc17a6, Slc17a7, Slc1a6, Slc22a4, Slc26a4, Slc4a11, Slc4a5, Slc6a20a, Slc7a11, Slitrk3,
Sod3, Sostdc1, Sox17, Sox18, Spdye4a, Sstr1, Stx1a, Sulf1, Sult1a1, Sult2b1, Syt13, Tac2, Tacr1, Tbr1, Tekt5, Tia1, Tll1, Tmem132d, Tmem163, Tmem178, Tmem212, Tmem74, Tnr, Trhde, Trp53tg5,
Ttr, Tubb2a, Unc5d, Vip, Vsnl1, Vxn, Wfdc2, Wnt9a, Rad51, Zbtb16, Zfp389
